# Netilmicin-40 mg/kg in Saline-Rat-Kidney-28d

Organism: Rattus norvegicus
Source: Enrichr library DrugMatrix
Set type: genes differentially expressed in rat or human cells and tissues after a compound
Resource: https://ntp.niehs.nih.gov/drugmatrix/

Up-regulated or higher (314):
Snw1, Cltc, Gja1, Ccl6, Epcam, Slc22a1, C1qa, C2, Fhl2, Phlda1, Cdc50a, Rassf5, Ece1, Slc34a2, Nedd4, Hip1, C1qbp, Coprs, Psma1, Pitpnb, Nme2, Tpm4, Gda, Lsm14a, Tsc22d1,
Fth1, RT1-Da, Dync1i2, Septin4, Bsg, Nek6, Rhoc, Rpl10, Sert1, Ccdc80, Cdc42, Btf3, LOC685548, Tubb4b, Gpx2, Septin9, Sorbs1, Rpl32, Rpl10a, Hprt1, Dcn, Arhgdib, Ctsl, Cnp, Tspan3,
Calm3, Capg, Gdi2, Rpl23, Tspan8, Rpl6, Atp5f1c, Decr1, Ivns1abp, Inmt, Stat3, Tsen34, Cd74, Rnase4, Cdipt, Col5a1, Col4a5, Rarres2, Cd44, Gpx8, Eif3g, Rhog, Ybx3, Cfl1, Col6a3,
Hmgn3, Ldha, Prpsap2, Pacc1, Ldhal1, Umod, Ccl2, Pecr, Eef1b2, Churc1, Rps20, Snrpel1, Cyp2e1, Fmo3, Tgm2, Psme2, Zfp36l1, Mgp, Txn1, Fcgr3a, Pcbp1, Shank3, Cdkn1c, Lgals3bp, S100a16,
Hmgn1, Irf7, Snn, Ttyh3, Srsf11, Tubb5, Lcn2, Cisd1, Alx1, Nes, Ltbp4, Grhpr, Eif5, Tes, Notch2, Zfx, Acta2, Hao2, Srsf5, Selenoh, Itm2c, Myadm, Slc22a18, Cntf, Tyrobp,
Aif1, Mrfap1, Rfng, Gpx3, Spns1, Serpina10, Nid2, Il16, Dennd5a, Cxcl10, Slco2b1, Ehd4, Lamp1, Wdr1, Rack1, Tnfsf12, LOC100910973, Bzw1, Tprg1l, Col4a1, Lyz2, Gnb1, Tpt1, Rnf166, Cxcl16,
Folr1, Sulf2, Rbm39, Rpl29, Clec4a3, Laptm4b, Mat2b, Adamts1, Wdr13, Cd53, Prkab1, Rbbp7, Rps17, Tns1, Tbca, Slc31a2, Nfe2l2, Cxxc5, Myh9, Wipf1, Igfbp5, Tmem50a, Shisa5, Furin, Ap2m1,
Rnps1, Tln1, Dab2ip, Rpl12, Tnfrsf12a, Spon1, Irf1, Marcksl1, Lamp2, Pkig, Lgals3, Serpina3n, Npc2, Cbfb, Ssr2, Wbp2, Ddx1, Rere, Vmp1, Phldb1, Hspa4, Ccng1, C1qc, Havcr1, A2m,
Samd9, Tagln, RGD1563521, Rps10, Rps8, Csrp1, Dnpep, Rps3a, Eef1g, Npm1, Rangrf, Aldh6a1, Dnajb3, Smtnl2, Ctss, Septin2, Sypl1, Ubr7, Plod2, Clcnka, Fbln5, Psmd2, Plac8, Col6a1, Apoe,
Snx5, Marcks, Selenof, Cd63, Rps19, Acaa2, Vim, Shfl, Slc16a1, S100a4, Rpl39, Son, Loxl1, Hnrnpk, Dpp7, Ndufa5, Cpne8, Gars1, Tagln2, Clu, Psma4, Eva1b, Fkbp1a, Cnn3, Pcolce,
Wfdc2, Pxmp4, Pfas, Anxa5, Akr1a1, Myof, Cavin3, Flna, Rps15, Uba2, Skap2, Fh, Pdlim4, Arf4, C1qb, Pck1, Uhrf2, Psmb10, Pah, Rpsa, Psme1, Gal, Sh3bgrl3, Hmga2, Srp72,
Usp5, Cstb, Acsl4, Col18a1, Nrep, Rbis, Fxyd2, Trim28, Tmem176a, Tacr1, Stmn1, Slpi, Ctsh, Pnrc2, Tnc, Fblim1, Zfp180, Cp, Secisbp2l, Sdcbp, Sf3b2, Ethe1, Sec11a, Ninj1, Gpnmb,
Selenow, Wls, Hpgd, Guk1, Rps11, Sft2d2, Spp1, Id3, Zfp36l2, Lrpap1, Fnbp4, Sparc, Serping1, Cib1

Down-regulated or lower (286):
Fmo1 Nlrp6 Slc45a3 Smagp LOC103690178 Ces1c Mesd Klf9 Adi1 Dio1 Acp5 Smpd1 Retsat Fbp1 Hspa5 Upb1 RGD1564906 Nat8f3 Prlr Gsta3 Lrp2 Slc39a8 Mif Gng13 Gbe1
Ndel1 Dst Arl2bp Dhrs11 Msrb1 Pccb Pgam1 Defb1 Dpys Khk Pcca Hbs1l Cox5a Macrod1 Plpbp Ddc Mtarc2 Slc3a1 Usp2 Ndufs7 Kmt5a Psat1 Depp1 Cth Mccc1
Ptcd3 Acsm2 Rdh16 Thnsl2 Gprc5c Lias Adh1c Kiaa1191 Ahcy Acss2 Mdh2 Espn Acadm Atp5po Wsb2 Gnmt Rida Pgk1 Nit1 Mcrip2 Gclc Ufsp2 Eci3 Commd9 Psme4
Gc Slc7a12 Timm8a1 Haao Anpep Ranbp1 Stard10 Etnk1 Hdac6 Lamtor1 Bkgd Dlc1 Rab29 Ehd1 Fahd2a Mpc1 Acads Slco1a8 Osgin1 Avpr2 Cryz Get4 Txnip Tmlhe Acat1
Slc22a2 Ap3m1 Comt C13h1orf116 Prdx1 Nr1h4 Me1 Zfp541 Hadhb Prph Rexo4 Ephx2 Ldhd H1f0 Agpat1 Shmt2 Rmnd5a G6pc1 Sod1 Timm13 Plpp3 Ugp2 Aspa Hadh Per1
Cdhr5 Aspg Grem1 Kifc1 Slc25a36 Ndufv2 Tmem14c Crym Slc25a10 Bckdhb Cox7b Cryab Proc Slco1a1 Atp5pb Prodh2 Glod5 Cbs Pth2r Enpep Ggh Acaa1b Ndufb10 Src Ndufb5
Csad Cisd3 Rbpms2 Cmc1 Kcna2 Slc25a33 Cycs Gstp1 Fkbp5 LOC690109 Spp2 Rnf103 Bmal1 Atp1b1 Tsku Ndufaf8 Sdhb Rheb Gclm Selenop Ctbp1 Ppp1r1a Papss2 Igfbp3 Tcea3
Epb41l5 Clpx Ptgds Dmgdh Slc25a30 Nipsnap1 Scrn2 Rnf5 Acy1 Slc19a1 Urod Apcs Crem Xylb Bri3 Kgd4 Slc4a4 Ivd Ipmk Klk1b3 Pyroxd2 Hspb6 Ndrg1 Nnt Fhl1
Tceal9 Mgll Slc17a5 Bola1 Hspe1 Esd Ddit4l Hnmt Slc22a12 Gldc Tor1aip1 Nudt4 Clp1 Clk4 Atp5mc2 Tmem252 Oplah Cyp4a8 Rnf128 Gss Abhd14a Znrf1 Atp5f1a Dcxr Nlgn2
Pnrc1 Herpud1 Vapb S100a1 Klf15 Gsta2 Hp1bp3 Dpp4 Hspa8 Mcee Fmc1 Arrb2 Dhtkd1 Rnf19a Abhd14b Phpt1 Hpn Nedd8 Ppp1r1b Slc6a18 Cdo1 Vdac2 Ehhadh Minpp1 Rhcg
Ogt Crat Ndufb8 Creg1 Slc25a3 Tff3 Akr7a3 Cpt1b Echs1 Odc1 Galnt11 Prkar2a Stt3b Idh3g Egf Slc37a4 Ca2 Rin2 Rnasek Acox1 Cltrn Ppfia4 Mpst Gpm6a Cndp1
Slc25a25 Scamp1 Dao Selenbp1 Pnpla2 Nherf1 Hoga1 Tsc22d3 Cnpy3 Chd1l Sat2
